Organism: Homo sapiens
Source: Harmonizome dataset Tahoe Therapeutics Tahoe 100M Perturbation Atlas
Set type: drug perturbation
Association: gene-drug perturbation associations by differential expression of gene following drug perturbation
Measurement: gene expression by RNA-seq

Increased expression (100):
PABPC1, HSP90AB1, ERRFI1, BIRC3, EMP1, KRT7, RPS6, GPRC5A, ABTB2, MT2A, MYO6, CCNL1, B2M, HIVEP2, EZR, WWC1, HSP90AA1, RBM39, AKAP12, LAMB3, NAMPT, ETS1, NPM1, APLP2, FGD4,
FNDC3B, ARRDC3, AFDN, ANXA2, RPS8, FAM3C, RYBP, PELI1, IRS2, P4HA1, YWHAZ, TFRC, NFKBIA, RDX, DCBLD2, DSCAM, TXNIP, TSC22D2, PHLDB2, POTEF, KTN1, EIF4A2, CALM2, WNK1, CALR,
RTN4, BRD2, BCAR3, ANO6, OGA, NAP1L1, FHIP1A, RNF19A, RPL12, ATP13A3, FMNL2, IGF2BP2, EIF4G2, TPT1, ATP1A4, SET, AHNAK, IL6ST, EEF1G, DIAPH1, RPL37A, RPS27A, ATP1B3, TPM3, TRIO,
ATP11B, DNAJC5, CAPRIN2, ITCH, ADAM9, KPNA4, RPS3, PDIA3, NEDD4L, PTK2, TRA2A, RPL4, FXR1, ANKRD33B, MBNL1, YBX3, DSPP, FKBP5, DDIT4, RASA2, TAF1D, EIF1, SPAG9, VAPA, ITGB1

Decreased expression (100):
LMO7 MUC4 RNF213 DLG1 F3 ZBTB20 FUT8 PARP14 INPP4B MUC16 MAML2 FN1 SMYD3 CD2AP ASPH IGFBP3 RBM47 EGFR SVIL ZFAND3 ETV6 DDX60 RUNX1 PLSCR1 DAPK1
RIGI RSAD2 BAZ2B TMSB10 MX2 SULF2 HERC4 PCDH7 MX1 GNPDA1 NHS ARHGEF3 SSH2 EXOC4 ZC3HAV1 DDX60L VCL MACC1 KYNU STS RRBP1 ZDHHC13 WSB1 BMPR2 RBFOX2
SERPINB1 TNFSF10 EHBP1 SUCLG2 MAML3 NR6A1 MECOM FRMD5 DPYD PDLIM5 TPI1 NAALADL2 HLA-C STAT1 LAMA4 WARS1 MBD5 ATF7IP ANLN SYT14 ADGRF1 NSMCE2 COL17A1 CASK TRAPPC9
EGR1 TCF12 LY6E SORBS2 SLC16A3 AOPEP SEMA3A ANKHD1 ALCAM ACTN4 ZNF609 HLA-E PBX1 IFI27 RAD51B AP3B1 ADAM10 R3HDM2 SPIDR DLC1 ZSWIM6 INVS DDX17 H1-0 SMOC1

Gene set: Phenylephrine (hydrochloride)_Panc 03.27
Phenylephrine (hydrochloride) perturbation in Panc 03.27 cell line (Tahoe Therapeutics)
